Organism: Homo sapiens
Source: Harmonizome dataset LINCS L1000 CMAP Signatures of Differentially Expressed Genes for Small Molecules
Set type: small molecule perturbation
Association: gene-small molecule associations by differential expression of gene following small molecule perturbation
Measurement: gene expression by L1000 assay

Increased expression (63):
- RPL37A (ribosomal protein L37a)
- TPSB2 (tryptase beta 2)
- SOX4 (SRY-box transcription factor 4)
- TBXA2R (thromboxane A2 receptor)
- SET (SET nuclear proto-oncogene)
- OPHN1 (oligophrenin 1)
- PBX3 (PBX homeobox 3)
- GLUL (glutamate-ammonia ligase)
- HEY1 (hes related family bHLH transcription factor with YRPW motif 1)
- NSG1 (neuronal vesicle trafficking associated 1)
- SAT1 (spermidine/spermine N1-acetyltransferase 1)
- 1060P11.3
- IRS2 (insulin receptor substrate 2)
- H4C3 (H4 clustered histone 3)
- GTPBP8 (GTP binding protein 8)
- GPM6B (glycoprotein M6B)
- GADD45B (growth arrest and DNA damage inducible beta)
- PNO1 (partner of NOB1 homolog)
- ATF3 (activating transcription factor 3)
- CSNK2A2 (casein kinase 2 alpha 2)
- VCAN (versican)
- MFAP3L (microfibril associated protein 3 like)
- ID1 (inhibitor of DNA binding 1)
- TSC22D3 (TSC22 domain family member 3)
- MTMR11 (myotubularin related protein 11)
- TXNIP (thioredoxin interacting protein)
- CHN1 (chimerin 1)
- NR1H2 (nuclear receptor subfamily 1 group H member 2)
- CDKN1B (cyclin dependent kinase inhibitor 1B)
- CARMIL1 (capping protein regulator and myosin 1 linker 1)
- DHRS2 (dehydrogenase/reductase 2)
- CA2 (carbonic anhydrase 2)
- SYBU (syntabulin)
- BHLHE40 (basic helix-loop-helix family member e40)
- TPSAB1 (tryptase alpha/beta 1)
- CALR (calreticulin)
- SRRM2 (serine/arginine repetitive matrix 2)
- TNFAIP2 (TNF alpha induced protein 2)
- TNFSF10 (TNF superfamily member 10)
- HERPUD1 (homocysteine inducible ER protein with ubiquitin like domain 1)
- CDC5L (cell division cycle 5 like)
- LEF1 (lymphoid enhancer binding factor 1)
- HPGD (15-hydroxyprostaglandin dehydrogenase)
- NID1 (nidogen 1)
- DHRS3 (dehydrogenase/reductase 3)
- HLA-DQA1 (major histocompatibility complex, class II, DQ alpha 1)
- RPL38 (ribosomal protein L38)
- PTPRK (protein tyrosine phosphatase receptor type K)
- BDH2 (3-hydroxybutyrate dehydrogenase 2)
- ROBO1 (roundabout guidance receptor 1)
- SOCS2 (suppressor of cytokine signaling 2)
- CST3 (cystatin C)
- BTG1 (BTG anti-proliferation factor 1)
- KRT5 (keratin 5)
- CDH3 (cadherin 3)
- SATB1 (SATB homeobox 1)
- CXCR4 (C-X-C motif chemokine receptor 4)
- SLC2A3 (solute carrier family 2 member 3)
- EGR1 (early growth response 1)
- PRKCI (protein kinase C iota)
- YBX3 (Y-box binding protein 3)
- DSP (desmoplakin)
- H1-10 (H1.10 linker histone)

Decreased expression (62):
ACTA2, ACTG2, ADAMTS1, ADAMTS5, ADGRE5, ADH1B, AGR2, AMD1, AREG, C2CD2, CCNE2, CDC25A, CEACAM1, CEACAM5, CEBPA, CLIC5, CXCL1, CXCL8, CYB5A, CYP1B1, F2RL1, FABP4, FABP5, FAM30A, FAS,
FDX1, G0S2, GNAS, GYG2, H2AZ2, HOPX, IKZF1, LHFPL6, LMO2, LTF, MALL, MAP1B, MYCN, MYLK, NAT1, PDLIM3, PLA2G2A, PLPP3, PROM1, PRSS2, PSMB8, RCAN1, RGS2, RGS3, RRS1,
RUNX3, SCGB2A2, SFRP4, SH3BP4, SRGN, STEAP1, SUV39H1, TACC1, TAP1, TFAP2B, TNC, TPPP3

Gene set: BRD-K40175214_torin-1_MCF7_3_h_1.11_um
